CYP2C19
Homo sapiens, Harmonizome dataset LINCS L1000 CMAP CRISPR Knockout Consensus Signatures

cytochrome P450, family 2, subfamily C, polypeptide 19. This gene encodes a member of the cytochrome P450 superfamily of enzymes. The cytochrome P450 proteins are monooxygenases which catalyze many reactions involved in drug metabolism and synthesis of cholesterol, steroids and other lipids. This protein localizes to the endoplasmic reticulum and is known to metabolize many xenobiotics, including the anticonvulsive drug mephenytoin, omeprazole, diazepam and some barbiturates. Polymorphism within this gene is associated with variable ability to metabolize mephenytoin, known as the poor metabolizer and extensive metabolizer phenotypes. The gene is located within a cluster of cytochrome P450 genes on chromosome 10q24. [provided by RefSeq, Jul 2008] (NCBI Entrez Gene Database, 1557)

Link: https://ncbi.nlm.nih.gov/gene/1557
Set type: gene perturbation
Association: gene-gene associations by differential expression of gene A following perturbation of gene B
Measurement: gene expression by L1000 assay

Increased expression (250):
DNAJA3, MAP7, IFI27, CD59, BAMBI, S100A8, HOPX, SELL, TACSTD2, HERC6, TSC22D1, CXCL13, S100A9, FXYD3, SPINK2, STOM, IL32, ALDH1A1, LTF, CXCL10, NUDT9, GJA1, SH3YL1, CEACAM6, TNFSF10,
IFIH1, AQP1, CTSS, PI3, ADAMDEC1, IFI44L, COG7, SAT1, HMGCS2, TRIM22, AQP3, GPR171, H2AC6, TM4SF1, AMACR, TPD52L1, GUCY1A1, IL2RG, LY75, ISG20, TARP, SFRP1, GABARAPL2, CXCL14, C1orf54,
S100A7, ATF3, JCHAIN, UGT2B28, IL7R, IFI6, BCL2A1, TFEC, LAMP3, IFIT3, AZGP1, FGF13, CST7, GIMAP4, MT1G, ABLIM1, BBOX1, F2RL1, RARRES1, IFIT1, GALNT7, SP110, ZFP36L2, DEPP1, LXN,
ACE2, PLSCR1, RSAD2, COG5, KLRB1, SRGN, AREG, CAMK2N1, OAS2, SPRR3, CHPT1, ANXA1, C1orf115, KRT14, TARBP1, CRYBG1, GPM6B, TSPAN13, NME4, SLC15A2, MRTFB, RFNG, UBE2L6, SPRR1B, ATP5PD,
ATP6V1D, RMND1, ITK, NEDD9, CFDP1, HBB, S100A10, CD69, FGFR3, MYO1C, CCL5, IRF7, PPBP, GSTO1, NIBAN1, BFAR, MT1X, HSBP1, BDH2, HMOX2, DAB2, AGTR1, NRN1, DAXX, MVP,
MREG, ADPRM, CLDN8, SLC27A2, OPN3, COMT, PHF11, CXCL11, MGST3, LRIG1, AVPI1, OPTN, ADD3, BTN3A2, BIRC3, SLC1A1, CSF2RB, XIC, STAT1, CSRP2, RELB, UQCRC2, NR1H3, WASHC4, IL6ST,
MRPL40, OAS1, PCK1, GIMAP6, HERC5, TLE4, IFITM1, MPHOSPH8, FKBP11, ALCAM, SPARC, TMEM59, TRIM38, IFIT5, UXT, IRF6, QPCT, CA2, SLC2A10, SCRG1, HEXB, NTRK2, ERG, UGP2, PSMB9,
KRT5, TCIM, HILPDA, AKAP7, USP18, DNASE1L3, HACD1, UGT2A3, RIGI, FUCA1, DDX60, SMAGP, MT1HL1, APOL2, SOX9, PROM1, MS4A4A, KRT17, ABCB1, ERAP2, MT1M, MT1E, CLCA2, HSPA2, RTP4,
GRB7, APOD, NPY1R, CCDC28A, GLIPR1, KRT6A, DHTKD1, TPST2, MALL, MAP1LC3B, ETHE1, TMPRSS2, VAMP8, PON2, ECM1, RBM34, TMEM140, RBKS, CD48, ACP5, DEFA4, CDKN1A, AKR1B10, CPA3, ANXA3,
ELOB, TBC1D4, EIF2D, VCAM1, ZNF267, PRR15L, NMT2, GLUD2, TJP2, MIA, RPP40, DDIT4, FGFR4, ATG5, HPGD, EPCAM, PRKCQ, DHX40, A2M, H2BC5, NNMT, CRYL1, LCMT1, CNIH1, LGALS2

Decreased expression (249):
TXLNA, RPS4Y1, ASS1, RTN2, LGR4, LPCAT1, MXRA5, SKIC2, INSR, UCP2, KRT19, COL16A1, TENT4A, AOPEP, SERPINF1, PTP4A2, KDM5D, PCP4, NR4A2, RTN3, FST, CALCA, ZFPM2, DEGS1, HNRNPM,
NLGN4X, GNAI1, ATP2A2, PTGS2, STC1, COL9A2, THBS4, FEN1, PEG3, ELN, HOXD1, CILP, NVL, SLC38A1, SRSF6, PAN2, KRT7, SLIT2, RXRA, TBL1X, CDH11, COL11A1, DDX39A, PNN, ACTC1,
CHAC1, PWWP3A, INPP5A, PTN, AEBP1, ANGPTL2, MB, FLNC, DACT1, SCG5, KIF1A, HIP1, CHD7, CDC20, AKAP8L, CTSZ, CERK, MGAT4B, ATP1A2, OLFM1, ARID4A, NR2F1, GOLGA8A, MAB21L1, CHGB,
ZNF423, PTP4A3, NUAK1, MXRA8, CRISPLD2, MEST, KIAA0232, MMP1, ANKRD11, ADGRG2, LOXL1, CCNL2, FRZB, NID2, HNRNPA2B1, HMGCS1, PDLIM3, IRAK1, PAXIP1, SPRY4, CREB1, COL1A2, TNNT1, KCTD14, CLCN4,
MATN2, IRS1, TMPRSS4, CHKA, ZNF331, NREP, PLCXD1, BEX1, DDX3Y, LSS, CRABP2, RAPSN, PLCB3, CNPY3, PRDX2, SYNE3, FKBP9, TRIP13, CRYBG3, TARDBP, SLC29A1, FNBP1, L1CAM, FADS1, LIMCH1,
TCERG1, PAFAH1B1, FAM168B, HTR3A, LMNB2, RBFOX2, PTBP1, TGFB3, SKP2, RECQL, SCRIB, NSD2, NEFH, MRPL12, MFAP4, NMU, MCM7, SRF, GAS1, EIF1AY, HMGB2, GSE1, NUP50, HS3ST1, TOR4A,
MLPH, STEAP3, PCGF3, FRS2, KLF13, PPP1R14B, HAS2, NXN, AURKB, CHST2, CBX6, COL6A1, TRMT5, LETM1, PKIA, COMP, HDAC1, CBX5, BCAT2, AMOTL2, SQLE, STS, RAMP1, CSK, TLN1,
MAP1B, OSR2, PRKDC, SEPTIN10, PLAAT1, DGCR8, RHOBTB3, EIF4G1, MEN1, NBPF10, FZD2, NINJ2, GTPBP3, AKAP8, DACH1, CFD, MFAP2, LARP1, MBOAT7, RARRES2, TRIO, ZNF211, TAGLN, PIMREG, ASNS,
RUNX1T1, TARS1, INPPL1, DNMT1, SETBP1, ESR1, SLC43A3, NAA40, FZD10, TTN, ZC2HC1A, HNRNPR, SFPQ, ADCY1, FAM120A, MECOM, SLC16A5, IGFBP1, LRP8, RGS16, ADGRL2, TFRC, NCOA3, PTPRN2, STON1,
CTBP1, NFATC3, FCER2, PTGIS, DLG5, NACC2, HAMP, SNRNP70, ATP2A3, EIF3B, TUBB2B, NCOA6, WASHC5, AGPAT5, GABRE, H2AZ2, LAMP5, EEF1A2, LGR5, TYMS, NCOR2, LAMA5, PER3, CACNA2D2
